Organism: Homo sapiens
Source: Enrichr library LINCS L1000 Chem Pert
Set type: genes differentially expressed after treatment with a drug or compound
Resource: https://clue.io/

Up-regulated or higher (176):
GADD45B, DUSP14, FOXJ3, CCN5, FOLR1, BEX4, ITM2A, LAMP1, SNN, RNF11, SPON1, ASAH1, REG1A, AMFR, QPCT, RNASE1, GPR183, CALD1, PPP1R16B, SLC30A1, FKBP1B, CDKN2A, ACKR3, RASA4, CLU,
OLFM4, ADAMTS1, MAOA, PDGFRA, MXI1, SCG5, ALDH5A1, PLEKHB2, IFITM1, SERPINA5, ARPP19, VAV3, RRAD, MMP10, UQCRH, RNMT, CST3, CD163, MAFB, MINDY1, HS3ST1, CXCL13, ENPEP, MT1E, TIMM22,
EDN1, RGS5, STAB1, COL11A1, SELL, C1orf54, IRF8, SAT1, IGKC, SLC6A8, ADIRF, H2AC6, MMP7, SOD2, FGL2, ORAI2, SMIM7, ZNF394, AGT, SDC3, IGKV4-1, PTP4A2, SEPHS2, SFRP4, GSTM3,
FRS2, EIF5A, GLUL, ELF1, HLA-DQA1, RAI2, CELF2, IGFBP5, SLC39A6, DSE, IFI27, VCAM1, TFPI2, FMO2, TICAM1, LITAF, CPB1, IGFBP7, NR4A2, TIMP3, FAM53C, DEFA4, JAG1, SERPINA6, LY86,
RAB11FIP1, HSPA6, COX7C, HMGN5, BHMT2, PEG3, ZMAT3, TM2D1, AQP1, BEX1, PECAM1, ESR1, PALLD, RIOK3, GATAD1, KCNQ1, AIF1, GPX3, PNMA1, PRKAR2B, DNAJB4, ZNF468, STX12, ATF3, GPRASP1,
CPE, SCG2, RETREG1, LEPROT, XYLT1, TRBC1, EPHX1, ELOC, HBEGF, MIR22HG, APPBP2, SELENOP, RSL1D1, PSAP, CCL20, METRN, HIRA, BIRC3, PER2, H2BC21, TSPAN7, CCL8, DNAJC6, HMOX1, TPST2,
FASTKD5, HSPA1A, RBP1, FIS1, NR2F2, FOS, MDH2, PMAIP1, CHIC2, SERPINF1, TUSC3, H1-2, RUNX3, PELI2, EGR1, PDE2A, RARRES2, CFI, SNX10, MAP1LC3B, CDKN1A, C1QB, KLF4, STK17A, TENT5A,
MT1F

Down-regulated or lower (180):
SYNM, APOBEC3B, FOXM1, ZW10, ATAD2, CDKN3, S100A10, MCM4, PRC1, ZWILCH, CDC25A, NOTCH2NLA, RGS2, MCM6, NSMCE4A, FAM111A, UBE2C, TROAP, NEIL3, ETV1, SLCO4A1, LRIG1, SRSF7, CDK1, H2AX,
LTF, TDP1, PLPP3, WDR6, TMPO, CEP15, ALDH3A1, CDCA3, MLPH, LUM, PLK1, RFX5, SLC5A3, CKAP4, FEN1, KEAP1, MCM3, CLTA, ASF1B, NUSAP1, ASPM, ELF5, SUV39H1, CHI3L1, CA12,
KIF18B, CDC25B, VRK1, KIF18A, RRM1, SPC25, IFI16, SPDEF, TPBG, KIF20A, MUC5B, EZH2, ECT2, FSTL1, MSH2, TACC3, KIF11, RNASEH2A, FANCI, AURKA, NCAPH, NUP37, CIT, DUSP6, EFS,
KRT15, SKP2, MYBPC1, PCNA, DNAJC9, YKT6, HMGB2, CHEK1, SMC2, IGF2BP3, SPINK5, CENPU, DTL, MELK, TMEM97, BLM, SPDL1, CYB5R2, TPX2, NEK2, KDM3A, MUC5AC, RAD51AP1, KIF23, TUBB4B,
PLEKHJ1, SLC5A6, GTPBP8, DKK1, SMC4, GALNT6, SLN, HJURP, CDC6, TTK, SLC26A2, CENPF, HAL, DCK, ESPL1, MCAM, RDX, MAD2L1, RAB4A, TUBB3, NMI, NDC80, COMMD3, AMIGO2, HPGD,
S100A7, CKS2, ADRB2, TIAM1, RACGAP1, CCNA2, POLE2, BLMH, LMNB1, RRM2, RFC3, HOPX, ARHGEF12, KIF14, MBNL1, MCM5, ZWINT, LMNB2, NCAPD3, KIF15, KIF4A, CENPE, RPS11, CDCA4, DLGAP5,
ADGRG2, MCM10, CDC20, KLHDC2, CENPA, CDCA8, CD24, BARD1, BUB1, NCAPG, GTSE1, THYN1, CMAHP, CCNB2, SLC38A1, PLK4, HMMR, HMGB1, SLC35F2, GINS1, PDS5A, TOP2A, ATF5, PBK, AURKB,
ECD, DEPDC1, CEP55, MKI67, TSEN2

Set: LJP006 PC3 24H-PHA-793887-10
